# miconazole-6615

Organism: Homo sapiens
Source: Harmonizome dataset CMAP Signatures of Differentially Expressed Genes for Small Molecules
Set type: small molecule perturbation
Association: gene-small molecule associations by differential expression of gene following small molecule perturbation
Measurement: gene expression by microarray

Increased expression (98):
ZNF688, DACH1, MVD, HTR1B, ZC3H7B, IFIT2, FBXL8, ART1, CCKAR, NDUFB7, CELF2, OASL, KDM4C, MS4A1, MAGEA5P, FRZB, ACAP1, HOXC4, CRP, ICOSLG, VWA5A, KCND3, CBL, LLGL1, DUSP1,
MLLT10, UCP1, XDH, RBFA, DMP1, DCAF1, SSX3, GCNT2, SAMD14, LOC100287387, SLC35D1, RSAD2, RHEB, IGHA1, ZC3HAV1, NEK3, LCP2, PECAM1, MC2R, MUC5B, WDR59, SLC9A7, MGAT3, KIT, FBXO41,
RUFY3, ATP2B4, CRISP2, PPP4R3A, LAIR1, RGS14, CRYGD, GJC2, ZNF609, SH3BP2, MMP25, SAMD4A, PIP5K1A, MINAR1, SPTB, TNFAIP3, BTN3A1, GATA4, NEFM, INPP4A, CEND1, GALR3, TMT1A, MAP3K1, TAGLN,
CDK6, OR1D2, ATF7IP, CCDC134, FGF1, STS, SNCA, RGS12, CLPS, ASAP3, ENTREP2, ACSM3, NPHS2, RASAL2, IL2RG, DRC11, SMARCA1, ING4, WSB1, PLPPR4, TOP3B, ADAM12, VNN2

Decreased expression (97):
- CLDN15 (claudin 15)
- EN2 (engrailed homeobox 2)
- FBXL7 (F-box and leucine rich repeat protein 7)
- SRGAP2 (SLIT-ROBO Rho GTPase activating protein 2)
- WDR62 (WD repeat domain 62)
- LAMC3 (laminin subunit gamma 3)
- DYRK3 (dual specificity tyrosine phosphorylation regulated kinase 3)
- IRF2BP1 (interferon regulatory factor 2 binding protein 1)
- ALPK1 (alpha kinase 1)
- RAB33B (RAB33B, member RAS oncogene family)
- CST6 (cystatin E/M)
- INO80D (INO80 complex subunit D)
- DEAF1 (DEAF1 transcription factor)
- MRM1 (mitochondrial rRNA methyltransferase 1)
- CCNO (cyclin O)
- CRISPLD2 (cysteine rich secretory protein LCCL domain containing 2)
- USP20 (ubiquitin specific peptidase 20)
- EMSY (EMSY transcriptional repressor, BRCA2 interacting)
- PACS1 (phosphofurin acidic cluster sorting protein 1)
- RPRM (reprimo, TP53 dependent G2 arrest mediator homolog)
- ZNF214 (zinc finger protein 214)
- TH (tyrosine hydroxylase)
- SMARCB1 (SWI/SNF related BAF chromatin remodeling complex subunit B1)
- TBC1D8B (TBC1 domain family member 8B)
- POM121 (POM121 transmembrane nucleoporin)
- SCD5 (stearoyl-CoA desaturase 5)
- NTSR1 (neurotensin receptor 1)
- CLEC16A (C-type lectin domain containing 16A)
- TNFSF9 (TNF superfamily member 9)
- TRABD (TraB domain containing)
- DENND2B (DENN domain containing 2B)
- ADAMTS3 (ADAM metallopeptidase with thrombospondin type 1 motif 3)
- CENPO (centromere protein O)
- STAG3 (STAG3 cohesin complex component)
- BAHCC1 (BAH domain and coiled-coil containing 1)
- SSBP3 (single stranded DNA binding protein 3)
- AGO4 (argonaute RISC component 4)
- SEC61A2 (SEC61 translocon subunit alpha 2)
- PDE8B (phosphodiesterase 8B)
- DBR1 (debranching RNA lariats 1)
- MFGE8 (milk fat globule EGF and factor V/VIII domain containing)
- PORCN (porcupine O-acyltransferase)
- RTL10 (retrotransposon Gag like 10)
- BMERB1 (bMERB domain containing 1)
- ZNF84 (zinc finger protein 84)
- CORT (cortistatin)
- ARHGEF26 (Rho guanine nucleotide exchange factor 26)
- ZDHHC18 (zDHHC palmitoyltransferase 18)
- NR2C2 (nuclear receptor subfamily 2 group C member 2)
- SH2B3 (SH2B adaptor protein 3)
- PLD2 (phospholipase D2)
- ANXA2P3 (annexin A2 pseudogene 3)
- OVGP1 (oviductal glycoprotein 1)
- LRP3 (LDL receptor related protein 3)
- SUZ12P1 (SUZ12 pseudogene 1)
- XAB2 (XPA binding protein 2)
- RHOBTB2 (Rho related BTB domain containing 2)
- LRRK1 (leucine rich repeat kinase 1)
- MXD3 (MAX dimerization protein 3)
- HOXC13 (homeobox C13)
- IGSF3 (immunoglobulin superfamily member 3)
- SLC35C1 (solute carrier family 35 member C1)
- NSUN6 (NOP2/Sun RNA methyltransferase 6)
- ABHD17B (abhydrolase domain containing 17B, depalmitoylase)
- ZNF10 (zinc finger protein 10)
- ABHD18 (abhydrolase domain containing 18)
- PID1 (phosphotyrosine interaction domain containing 1)
- SKA1 (spindle and kinetochore associated complex subunit 1)
- MTERF4 (mitochondrial transcription termination factor 4)
- ZNF428 (zinc finger protein 428)
- C1orf105 (chromosome 1 open reading frame 105)
- VPS33A (VPS33A core subunit of CORVET and HOPS complexes)
- FPGS (folylpolyglutamate synthase)
- CPAP (centrosome assembly and centriole elongation protein)
- HS1BP3 (HCLS1 binding protein 3)
- ATG16L1 (autophagy related 16 like 1)
- SLC9A2 (solute carrier family 9 member A2)
- ERN2 (endoplasmic reticulum to nucleus signaling 2)
- NOL12 (nucleolar protein 12)
- ST6GALNAC2 (ST6 N-acetylgalactosaminide alpha-2,6-sialyltransferase 2)
- GTF2H2B (general transcription factor IIH subunit 2B (pseudogene))
- MGC12488
- ZNF675 (zinc finger protein 675)
- DSPP (dentin sialophosphoprotein)
- HMBOX1 (homeobox containing 1)
- STON1 (stonin 1)
- ALG12 (ALG12 alpha-1,6-mannosyltransferase)
- FAM53B (family with sequence similarity 53 member B)
- SLC29A2 (solute carrier family 29 member 2)
- KRT8P12 (keratin 8 pseudogene 12)
- MAGEA6 (MAGE family member A6)
- COQ4 (coenzyme Q4)
- STIM1 (stromal interaction molecule 1)
- WDR4 (WDR4 tRNA N7-guanosine methyltransferase non-catalytic subunit)
- ZNF254 (zinc finger protein 254)
- PTK6 (protein tyrosine kinase 6)
- SPRYD7 (SPRY domain containing 7)
